Following Knock-Down Erna 06347 Post-Stroke GSE136405 2
Mus musculus, Enrichr library RNAseq Automatic GEO Signatures Mouse

Study: GSE136405
Set type: genes differentially expressed between conditions of a GEO RNA-seq study

Up-regulated or higher (250):
Nfkbie, Mxra7, Tuft1, Mgat2, H4c9, Tmed2, Ccdc71l, Lmo2, Gm10033, Ect2, Pals2, Zfp677, Mtap, Calu, Tle3, BC025920, Abhd15, Pabpc1, H2ac25, Med7, Slc9a4, Tnfrsf12a, Ogfr, Golm1, Gna15,
Nrp1, Zfp85, Utp14b, Parp8, Gspt1, Hmgn2, Fsaf1, Rap1b, Gclm, Slc16a9, Zfp712, Sf3a2, Gm20547, H2bc6, Surf4, Hmox1, Slc9a2, Fermt1, Nectin3, Aqp9, Vav3, Mta1, Dennd2a, Tmpo, Kctd12,
Cachd1, Bace2, Zfp729a, Epyc, Peds1, Chst7, Mxd3, Eif4ebp2, Zfp282, Eif3j2, Pik3ip1, Pggt1b, Blzf1, Faap24, Chst12, Hmgb2, Slc71a2, Icosl, Desi2, Zfp458, Mfap4, Nup93, St6gal1, Srpra, Rln1,
Sec61a1, P4hb, H1f0, Snip1, Golph3l, Ints12, B3gnt5, Tram1, Rpf2, Tlr4, Ctbp2, E2f8, Hnrnpf, Jpt2, Ifngr2, Sap18b, Kifc5b, Pcdhb10, Ormdl2, Cdca7, Eri1, Zfp1002, Lrrc59, Rpl7l1, Map2k6,
Gm7367, Zfp934, GM15662, Wdr89, Zfp97, Cdkn1b, Zfp689, Smad4, Plpp2, Rflna, Fam167a, Klk8, Septin9, Cggbp1, Nipa2, Gm10157, Clint1, H1f2, Snap29, Ccdc86, Rbm7, Rhoa, Gabpa, Rfc4, Tfb2m,
Tbc1d15, Fxyd3, Dpf3, Cwc15, Capza1, Marchf1, Gm6055, Gm11992, Trim8, Pura, Zfp790, Rps6-ps4, Cx3cr1, Eif3l, Rnf182, Abi3, Gatad2a, Ddr1, Abcg2, Msantd4, Ptp4a1, Prox1, Rab10, Dhx40, Tmco4,
Vstm4, Ddx18, Ctdspl2, Zfp119a, Slc25a39, Ptma, Gm2956, Pcdhga11, Dok6, Zfp984, Srsf3, Acot2, Irf6, Rrs1, Tgfb2, Cotl1, AW011738, Vwa3b, Crnkl1, Sord, Fam114a1, Rnf128, Ubb-ps, Arf6, Gm3752,
Gramd2b, Med18, Fmo2, Thap1, Ly6c1, Prph, Itch, Ppp4c, Klhdc7a, Pbk, Adipor1, Olfml2a, Ythdf2, Txnrd1, Actr3, Nfya, Yme1l1, Ust, Mcm2, Sh3bgrl, CR974586.6, Atg5, Zfp82, Znf41-ps, Rbm19,
Fam180a, Vps26a, Srbd1, Sp3, Rsl24d1, Prkaa1, Vma22, Angptl2, Utp18, RP23-74O12.6, Tmem255a, Ybx1, Gm9762, Mtdh, Cd200r1, Rhbdd1, Smyd1, Dhx37, Aurkb, Usb1, Frg1, Tsc22d3, Zic2, Anp32b, Ppl,
GM43796, GM17661, Erp44, Rnaset2a, Msrb3, Pwp1, Rgs20, Spc25, Ckap4, Snx33, Smpdl3b, Bbox1, BC068281, Ap5b1, C1rl, Septin2, Kpna4, Slc7a5, Ubash3b, Nras, Dnajb9, Bnc2, Srsf2, Gm2897, Plaa

Down-regulated or lower (250):
Zfp783, Fam237b, Gfra2, Igfn1, Pxmp2, Cfap45, Gm13340, Sec16b, Dlk2, Fam229b, Pcnx2, Nrxn3, Dnm3, Ppip5k1, Ccdc62, Pde4a, Msh4, Dnah7c, Carns1, Eif4g3, Slc38a4, Gm13835, Krt20, Lrfn1, Plcxd1,
Tmem232, Prss53, Tomt, Chd5, Adgrl3, Dmc1, Cers4, Pacsin3, Lyrm1, D430041D05Rik, Tle2, Tenm4, Lemd1, Acsm2, Tmem191, Hdhd5, Acsm3, Sclt1, Hfm1, Fah, Ccl27a, Gp5, Rec8, Grid2, Fhip1a,
Eif4ebp3, Trpv6, Gm14322, Lin28b, Bsn, Plxna3, Rab24, Pbx1, Grin2b, Gipr, Myadm, Trpc3, Hectd4, Fam193b, Gm13002, Josd2, Hddc3, Pnma3, Gm17084, Tmem25, Ces1a, 5830454E08Rik, Rab36, Mylk3, Adamts16,
Scn8a, Lca5l, Trbc2, Caprin2, 1700048O20Rik, Tatdn3, Gramd2a, Has1, Mapk1ip1, Semp2l1, Tmem175, Potefam3b, Kcnv1, Herc3, Cfap100, Pclo, Gprc5a, Slc15a1, Csmd2, 4930447C04Rik, Slc24a5, Sfrp5, Trank1, Reln, Dcdc2a,
Pla2g4b, Gm28661, Ksr2, Alg6, Asb14, Adcyap1, Hmgn3, Slc2a8, Cyp4a12b, BC024139, Izumo4, Tfap2a, Mrgprc2-ps, Mst1r, H4c16, Tbr1, Ngb, Dock3, Haghl, Sgsm2, Gm6882, Ryr1, RP23-281F13.1, Vwa5b2, Gm57858,
Zfp853, Snx32, Tmem86b, Serpinc1, Pcdha5, Rad9b, Atp6-ps, Pdzd7, Tox, Ggnbp1, Pcdha1, Celsr2, Celsr1, Gm6030, Drd4, Slc50a1, Sla2, Gm15446, Coro6, F2rl2, Tdrd6, Slc30a3, Ankrd24, Npr2, Hexd,
Wnt1, Pdlim7, Slc16a11, Ido2, Mamdc4, Bbs9, Rsph10b, Cd7, Dnah1, Myh3, Rgs11, Il12rb2, Snx7, Krt7, Rapgefl1, Hdac3, Tenm2, Ahi1, Cnksr1, Gm10118, Crocc, Egr1, Meaf6, Kif1b, AC152063.15,
GM38400, Cacna1e, Matk, Slc7a4, Gm13323, GM26602, Muc6, Inca1, Aloxe3, Gm17641, Wnk2, Rtl1, Nphp4, Garnl3, Rtbdn, Dact1, Gm12276, Megf8, Adamts20, Gm10644, Gm28437, AC109138.1, Ascl2, Coq10a, Map1b,
Rab26, Shank1, Cntnap1, Tro, Ubxn11, Inha, Gm8203, Snx22, Kif17, Dpm1, Abca2, Adgrd1, Fam163b, Igsf9, Col5a1, Vstm5, Gm20878, Tmem220, Ccdc157, Crybg2, Fam186b, Lipg, Gm14735, Ajm1, Gpr21,
Porcn, BC022960, Zfr2, Rps13-ps1, 9330151L19Rik, Shc4, Saxo2, Cd160, Ca15, Egr2, Sec61a2, Mthfsd, Apoc4, Gzmm, Pagr1a, Kcnh6, mt-Nd4, Eaf2, Prr36, Snhg11, Muc3a, Gcnt4, Ap1s3, Gpr3, Srpk3
